LJP005 HCC515 24H-torin-2-0.37
Homo sapiens, Enrichr library LINCS L1000 Chem Pert

Set type: genes differentially expressed after treatment with a drug or compound
Resource: https://clue.io/

Up-regulated or higher (122):
TYMP KYNU CLDN10 EIF4B FOXO3 CCNG2 FN1 GPR137B NPC1 SERPINA1 TFPI TSC22D3 ATF3 CDC25B IGBP1 NEU1 KLF6 SLC38A2 MAP1LC3B ARMCX1 PKP1 EPAS1 NPC2 MAFF PAN2
NPIPA1 RAD9A ARID4B TMEM176B N4BP2L1 CAMLG RELB AMDHD2 GPER1 AKAP13 AHNAK2 GLS ZNF277 TUFT1 ENPP2 IRS2 TCTA SNHG32 RIOK3 KLF5 TRIM29 LETMD1 PKD1P1 DDIT3 CCNB1IP1
OLFML2A PIK3IP1 S100P MAOA MAP2K5 GADD45A FOXO4 SLC25A6 UBE2B FOXN3 HTATIP2 MICAL1 TAPBP GNPDA1 DNAJB2 MTSS1 TSPAN31 PERP TACC2 CCL18 SLC38A1 LYPD3 NINJ1 QPCT VAT1
GOLGA8H SELENOP CHI3L1 GNS ENPEP PPP2R3C SERPINF1 NMRK1 BTG1 RAB13 IDS TPP1 EGR1 PDZK1 KLHL24 CTSK VNN1 EVI2A RB1CC1 CCDC28A FOS SIRT1 KRT17 GPX7 TSPAN4
SAT1 SLCO4C1 VDAC1 STX1A GRN HBP1 CITED2 RPS11 CTSB RAB9A RAP1GAP CDK19 CTSA TBC1D15 NPTX2 TXNIP IER5 RRAGC H2AC6 HDAC5 PPP1R15A COBL

Down-regulated or lower (60):
- CCND1 (cyclin D1)
- NR2F1 (nuclear receptor subfamily 2 group F member 1)
- TRIM14 (tripartite motif containing 14)
- HMGCS2 (3-hydroxy-3-methylglutaryl-CoA synthase 2)
- CNN3 (calponin 3)
- PCDH7 (protocadherin 7)
- IARS2 (isoleucyl-tRNA synthetase 2, mitochondrial)
- ALDH1A3 (aldehyde dehydrogenase 1 family member A3)
- CPOX (coproporphyrinogen oxidase)
- GBP1 (guanylate binding protein 1)
- SLC25A13 (solute carrier family 25 member 13)
- HAT1 (histone acetyltransferase 1)
- GPC3 (glypican 3)
- FAM162A (family with sequence similarity 162 member A)
- DDIT4 (DNA damage inducible transcript 4)
- IGL (immunoglobulin lambda locus)
- MCM3 (minichromosome maintenance complex component 3)
- CKLF (chemokine like factor)
- IGFBP5 (insulin like growth factor binding protein 5)
- PPARG (peroxisome proliferator activated receptor gamma)
- HS3ST1 (heparan sulfate-glucosamine 3-sulfotransferase 1)
- C7 (complement C7)
- SERPINA3 (serpin family A member 3)
- SLC16A1 (solute carrier family 16 member 1)
- CCL2 (C-C motif chemokine ligand 2)
- EIF5A (eukaryotic translation initiation factor 5A)
- ITGA4 (integrin subunit alpha 4)
- CCND2 (cyclin D2)
- G0S2 (G0/G1 switch 2)
- CTPS1 (CTP synthase 1)
- VTCN1 (V-set domain containing T cell activation inhibitor 1)
- ACLY (ATP citrate lyase)
- MCAM (melanoma cell adhesion molecule)
- IL6 (interleukin 6)
- CDK2 (cyclin dependent kinase 2)
- TUBG1 (tubulin gamma 1)
- TFRC (transferrin receptor)
- GINS1 (GINS complex subunit 1)
- TLR4 (toll like receptor 4)
- FABP5 (fatty acid binding protein 5)
- EFEMP1 (EGF-like fibulin extracellular matrix protein 1)
- PFKL (phosphofructokinase, liver type)
- IGFBP3 (insulin like growth factor binding protein 3)
- NOLC1 (nucleolar and coiled-body phosphoprotein 1)
- LEF1 (lymphoid enhancer binding factor 1)
- PUS7 (pseudouridine synthase 7)
- NME1 (NME/NM23 nucleoside diphosphate kinase 1)
- POLE2 (DNA polymerase epsilon 2, accessory subunit)
- WDR3 (WD repeat domain 3)
- CCNA2 (cyclin A2)
- DTL (denticleless E3 ubiquitin protein ligase adapter)
- HAS2 (hyaluronan synthase 2)
- IGKC (immunoglobulin kappa constant)
- ZNF652 (zinc finger protein 652)
- ARL4C (ARF like GTPase 4C)
- FOLR1 (folate receptor alpha)
- GSTM3 (glutathione S-transferase mu 3)
- SORD (sorbitol dehydrogenase)
- RCAN1 (regulator of calcineurin 1)
- DHCR24 (24-dehydrocholesterol reductase)
